BB-37-LS05_1uM
Homo sapiens, Harmonizome dataset NIBR DRUG-seq U2OS MoA Box Gene Expression Profiles

Dose=1uM, Gaboxadol, GABA(A) Receptor Partial Agonists;Selective GABAA-delta agonist targeting GABRA1, GABRA2, GABRA3, GABRA4, GABRA5, GABRA6 (Novartis, 3448)

Link: https://pubchem.ncbi.nlm.nih.gov/compound/3448
Set type: drug perturbation
Association: gene-drug perturbation associations by differential expression of gene following drug perturbation
Measurement: gene expression by RNA-seq

Increased expression (2):
MYL6, DDTL
